BRD-K88378636_withaferin-a_MDAMB231_3_h_3.33_um
Homo sapiens, Harmonizome dataset LINCS L1000 CMAP Signatures of Differentially Expressed Genes for Small Molecules

Set type: small molecule perturbation
Association: gene-small molecule associations by differential expression of gene following small molecule perturbation
Measurement: gene expression by L1000 assay

Increased expression (53):
GOLM1, SLC38A1, HSPA8, 1060P11.3, KRT7, PPBP, SLC4A4, CHI3L1, ZFP36, VWA5A, CD44, S100A9, WDR7, PDE2A, RPS11, IL17RB, EVL, HSPH1, DNAJB1, CD52, AKR1C2, NEBL, NRGN, NQO1, CYP1B1,
TMSB15A, PNKP, CHAC1, RPL38, JUN, PENK, ID3, ME1, EPHX1, AKR1C1, TCEAL9, ASS1, TES, JMJD6, LYN, ETV1, HSPA6, TIMELESS, PRR15L, LTF, BAG3, EGR1, MAP2K5, HSPA1A, S100A8,
ATF3, DDIT3, HMOX1

Decreased expression (47):
- PFDN4 (prefoldin subunit 4)
- TM2D1 (TM2 domain containing 1)
- ADRB2 (adrenoceptor beta 2)
- NRN1 (neuritin 1)
- IL32 (interleukin 32)
- APLP2 (amyloid beta precursor like protein 2)
- DDIT4 (DNA damage inducible transcript 4)
- ALCAM (activated leukocyte cell adhesion molecule)
- TSPAN5 (tetraspanin 5)
- COL1A2 (collagen type I alpha 2 chain)
- TFRC (transferrin receptor)
- IER3 (immediate early response 3)
- TCIM (transcriptional and immune response regulator)
- SPRY2 (sprouty RTK signaling antagonist 2)
- GCH1 (GTP cyclohydrolase 1)
- FZD7 (frizzled class receptor 7)
- TIPARP (TCDD inducible poly(ADP-ribose) polymerase)
- COL3A1 (collagen type III alpha 1 chain)
- IL1B (interleukin 1 beta)
- DUSP4 (dual specificity phosphatase 4)
- LY96 (lymphocyte antigen 96)
- SLC25A36 (solute carrier family 25 member 36)
- IARS2 (isoleucyl-tRNA synthetase 2, mitochondrial)
- AREG (amphiregulin)
- KANK1 (KN motif and ankyrin repeat domains 1)
- CA12 (carbonic anhydrase 12)
- ITFG1 (integrin alpha FG-GAP repeat containing 1)
- NFKBIA (NFKB inhibitor alpha)
- ETS2 (ETS proto-oncogene 2, transcription factor)
- EREG (epiregulin)
- CXCL11 (C-X-C motif chemokine ligand 11)
- TMEM14B (transmembrane protein 14B)
- AKAP1 (A-kinase anchoring protein 1)
- HES1 (hes family bHLH transcription factor 1)
- CCL20 (C-C motif chemokine ligand 20)
- NAV2 (neuron navigator 2)
- F2RL1 (F2R like trypsin receptor 1)
- HPGD (15-hydroxyprostaglandin dehydrogenase)
- CXCL13 (C-X-C motif chemokine ligand 13)
- CXCL14 (C-X-C motif chemokine ligand 14)
- IKZF1 (IKAROS family zinc finger 1)
- KCNE4 (potassium voltage-gated channel subfamily E regulatory subunit 4)
- SORL1 (sortilin related receptor 1)
- HLA-B (major histocompatibility complex, class I, B)
- IRS2 (insulin receptor substrate 2)
- SDC4 (syndecan 4)
- LSM5 (LSM5 homolog, U6 small nuclear RNA and mRNA degradation associated)
